Satb1 KO mouse GSE44107 sample 1504
Mus musculus, Enrichr library Gene Perturbations from GEO

Study: GSE44107
Set type: genes differentially expressed after knockdown, knockout, mutation or overexpression of the named gene
Resource: http://www.ncbi.nlm.nih.gov/geo/

Up-regulated or higher (221):
4930503L19Rik, 5031425E22Rik, AA415398, Acp5, Adam22, Adgrg6, Adgrl2, Afg3l1, Aldoc, Amer1, Ankrd13c, Apol7b, Arb2a, Arhgap28, Arhgap29, Arhgef28, Arhgef9, Arrdc4, Art2b, Atp6v0d2, AW554918, B230354K17Rik, BC005685, Bcl2l15, Bex4,
Bicd1, Bpnt1, C1rb, Ca5b, Cadps2, Carf, Cc2d2a, Ccdc149, Cd74, Cdc14b, Cdc42bpa, Cdkl5, Cep112, Cers4, Cfap96, Chl1, Clcn7, Clec4b2, Clnk, Coil, Crebrf, Csgalnact1, Ctnnd1, Ctsk, Cyp2j6,
D230041D01Rik, D3Ertd751e, Dact1, Dnajc18, Dnajc28, Dock9, Drc8, Dsn1, Dusp4, Dync2i1, E2f3, Ebf1, Echdc1, Eif2s3y, Entpd4, Entpd7, Extl2, F630111L10Rik, Fabp3, Fam185a, Fkbp14, Fsd1l, Fzd3, Galc, Gata3,
Gimap5, Gm614, Gm8221, Gphr, Gpr137b, Gpr21, Gstm4, Gstz1, H2-Q8, H3c15, Hinfp, HPVC-PS, Ica1, Ift81, Igha, Ighv1-26, Ighv1-72, Igkv1-117, Igkv9-120, Iglc3, Il10ra, Il15, Itsn1, Kbtbd6, Kcnip3,
Kcnq5, Kcnrg, Kdm5d, Khdc1a, Klf12, Klhl10, Klhl4, Lipa, Lncpint, LOC433053, Lrrc1, Lrrc49, Lrrtm2, Maged1, Mamdc2, Maoa, Mcts2, Meiob, Micu3, Mir103-2, Mir107, Mir1a-2, Mir302d, Mir32, Mir99a,
Mmrn1, Mrgpra9, Mtmr10, Naaladl2, Nexn, Nsun7, Odf2l, Otud1, P2ry10, Pard3b, Parp11, Pcbd1, Pcdhb17, Pcid2, Pdpr, Pepd, Phlpp1, Plekhn1, Poglut3, Ppp1r11, Prdm5, Procr, Psma8, Ptpn23, Rad51b,
Rad52, Rdh10, Renbp, Rpap2, Rpia, Rps25, Rsph1, Samd12, Scin, Sdc2, Sec24d, Senp8, Setmar, Spp1, Slc16a4, Slc17a5, Slc18a2, Slc25a19, Slc27a6, Slc35a1, Slc5a3, Slfn10, Snora21, Snora41, Snora7a,
Snord118, Snord37, Snord42b, Snord53, Socs2, Socs6, Spo11, Stard3, Stard6, Stx19, Sympk, Sytl4, Taf1a, TAZ, Tbc1d24, Tbc1d7, Tbc1d8b, Thap2, Tmem181c-ps, Tmem19, Tmem37, Tnfsf10, Trim13, Trim56, Tslp,
Ttpal, Usp28, Usp40, Uty, Vat1, Vpreb1a, Vps26c, Wdr47, Wwc2, Wwox, Zbtb5, Zc3h12b, Zfp14, Zfp184, Zfp568, Zfp57, Zfp595, Zfp61, Zfp85, Zfyve16, Zscan30

Down-regulated or lower (379):
Xdh, Abcb6, Tnfrsf12a, Or5p60, Or1e31, Ermap, Vmn2r48, Cryba2, Fcer1g, Scgb1a1, Gm10617, Mup7, Or5p73, Orm3, Slfn2, Ctag2, Olfm4, Klf1, Btnl10, A530064D06RIK, IL1F9, Gm12888, LOC100048884, Gm20831, Or2d2b,
Tstd2, Or5p61, Cripto, 4930503E14Rik, Or13c3, Rhag, Ccr2, Ccl6, Paqr3, Cd300ld, 5031410I06Rik, Or6c216, Sptb, BC051076, Rn4.5s, Or51l14, Or6b9, Or5b106, Gm16367, Cd52, LOC100038947, Or2y13, Zfp600, Vmn1r148, Gm5464,
Mcemp1, Gsdmc2, Trgv2, Vmn1r246, Gm20854, Ctse, Vmn1r143, Or1o1, Mc5r, Or51f1, Or6c212, Vmn1r107, Msr1, Adam21, 4930447C04Rik, Klra5, 1700091H14Rik, Vmn1r179, Cd300lf, Cybb, Slfn1, Or14j2, Cldn13, Vmn1r139, BB287469,
Pilra, Wfdc21, Ahsp, Vmn2r43, Tstd3, Eif1a, Gm20747, Lilrb4a, Gm20809, Kbtbd8, Gm4297, Snca, Cstdc4, Gm16405, Camp, Tspan8, Vmn2r17, Tarm1, Or1d2, G530011O06Rik, Tas2r131, Fcer1a, I830077J02Rik, Vmn1r157, Tlr8,
Atp1a3, Prl2c3, Vmn1r132, Stfa3, Vmn1r142, Or51aa5, Fpr2, Or52n3, Plbd1, Or4e1, Adpgk, Speer4d, Or6c3b, Pirb, Vmn1r151, Slfn4, Gm14819, Gm8267, Or8g18, Dntt, Prg3, Blvrb, Ly86, Or8i2, Or2y1g,
Btbd35f2, Or51g1, Stfa1, Klra2, Gm7609, Vmn1r158, Gm15085, Btbd35f12, C87414, Wfdc18, Spta1, Gm10375, Or2ag2, Lyz2, 4930433I11Rik, Ca1, Or10d5, Or51a25, Gm20815, Vmn2r35, Or2t29, Ssxb3, Aqp1, Tas2r113, Fas,
Tex50, Or8d1b, St3gal5, Vmn2r51, Ltf, Or1o2, Ssxb9, Gm20865, Or5e1, Olfr900, S100a8, Cdr2, Or2ag15, Vmn1r155, Cd180, C730037M02Rik, Coxfa4l3, Mir680-1, Clrn2, AB124611, GMCL1L, Or52e19, Or5m5, Or2t47, Trgv6,
Eif1ad6, Isg20, Mir301b, Gm20917, Or52e19b, Fn1, Speer8-ps1, Or6c215, Mir505, Itgam, Smok2a, Zfp998, Or2w1, Gm10670, Rhd, 1700031F05Rik, Spin2j, Vmn1r2, Xlr, Or52a5, Or51a10, Mmp9, Gm20852, Ear6, Olfr242,
Or6c208, Sly, Or5aq6, Mir680-3, Lilrb4b, Or7e170, Or7g35, Or5ac17, Or5m11b, Ceacam10, Wmp, Zscan4b, Igkv5-43, Or8b53, Or5b107, Vmn2r34, Mageb16-ps1, Gypa, Ciao2b, F730021E23Rik, Cd177, Olfr197, Mrgprb5, Amy2a5, Cd300ld5,
Satb1, Lgals1, Tagap1, Ssty1, Or2n1, Or4k6, 9830107B12RIK, Vmn1r43, H2-Eb2, Vmn1r114, Or2t49, Or2ak5, Mir707, Eif1ad4, Scrg1, Myl2, Prg2, Il1b, Pramel55, Mmp8, Krt6b, Or4k36, Epb42, Inhba, Lilra6,
Lrg1, Trp53inp2, Or5ak20, Grap2, Vmn1r42, Sectm1b, Mir669c, Or52z13, Srsy, Cxcr2, Btbd35f5, Vmn1r57, Or7g25, Vmn1r100, Or5b109, Or10ag2, Gm4567, Or9g4, Or1ad8, Or5p70, Vmn1r149, Ctsh, Or52h7, Ear1, Mup3,
Mcpt8, Or8k40, Pjvk, Ssty2, Or5d40, Or1j14, Cyp2c39, Tlr13, Or9g4b, Prss34, Vmn2r33, Adam19, Ifi27l2a, Or8b37, Or8s5, Epx, Or52s1, C5ar1, Gda, Lcn2, Snord3a, Zfp846, Alas2, Gm14632, Or6c203,
Or1j15, Cd36, Plek2, Retnlg, S100a9, Vmn1r-ps79, Vmn1r152, Hemgn, Ifitm6, Arrb2, Anxa1, Or5a3, Or10al5, Or12d13, Cysltr1, Treml4, Or2d4, Or9g20, Or5an1b, Chi3l1, Pira11, Or11h6, Anxa2, Or2h2c, Ms4a6c,
4930555G01Rik, Ankrd22, Fpr1, Tmem50b, Pramel48, Or6c219, Kel, Semg1, Speer4a1, S100a6, Or8h7, Slc4a1, P2ry13, Vmn2r42, Ear10, Or5p63, Cdkn3, Or5b124, Ear12, Or1f12, Or6c2b, Or5ap2, Chil3, Ngp, Alox5,
Potefam3a, Igkv1-135, Or14j4, Degs1, Or13a26, Dmtn, Pira2, Nxpe2, Mir667, Or5p81, Gm5150, Or5ac16, Gm5891, Or6c211, Pramel39-ps, Ceacam1, Vmn1r93, Myl10, Rian, Hsd3b4, Gm20806, Vmn2r37, Tspo2, Ear2, Pglyrp1,
Snord115, Or5p6, Or8c17, Or5b116
